Organism: Homo sapiens
Source: Enrichr library RummaGEO DrugPerturbations 2025
Set type: genes differentially expressed after treatment with a drug or compound
Resource: https://rummageo.com/

Up-regulated or higher (386):
ABCA1, ABCA5, ABCG1, ABHD4, ABHD6, ADCY6, AHR, AIFM2, AIM2, AKIRIN2, ALDH1A3, ALDH3A2, ALKBH5, ALOX5AP, ANKRD22, ANXA5, APBB1, APOBEC3C, APOBEC3F, APOBEC3G, APOC2, APOL1, APOL2, APOL4, APP,
ARF6, ARHGAP10, ARHGAP25, ARL3, ARPC4-TTLL3, ARPC5L, ARRB1, ARRB2, ASB2, ATP5MK, ATP5PO, ATP6V0E1, ATP6V1E1, ATP6V1G1, ATP6V1H, ATP8B4, ATP9A, AURKA, AXIN2, B4GALNT1, BACE2, BAG3, BATF2, BCAR3, BCAS1,
BCL7A, BHLHE40, BIRC5, BLVRA, BTG3, C3, C9orf78, CALHM6, CARD10, CBR1, CCDC71L, CCNB1, CCNJL, CD200R1, CD300C, CD38, CD63, CD7, CD9, CDCA2, CDIN1, CEACAM1, CENPV, CHKA, CHORDC1,
CHST11, CHSY1, CIB2, CKLF, CKM, CLDN7, CMIP, CMTM3, CMTM7, COTL1, COX5A, COX6C, CREB3L3, CRMP1, CRYZ, CS, CST7, CYB561, CYTIP, DAPK2, DDIT4L, DENND2D, DMBT1, DNAAF3, DNAJA4,
DOCK5, DPEP1, DUSP6, DYNLL1, ECHS1, EIF1AD, EIF2S2, EIF4A3, ELAPOR1, ELOA, EOGT, ETV7, F2R, FAIM, FAM50A, FCER1G, FKBP1A, FLOT1, FOSL2, FUCA1, FUCA2, FYN, GABARAPL1, GALM, GBP2,
GCNT1, GIMAP8, GLRX, GMPR, GNB1, GNGT2, GNLY, GOLGA8M, GOLGA8N, GPAT3, GPR171, GPX7, GRB2, GSR, GSTP1, GZMK, H1-2, H2AC25, H2AJ, H3-3B, HAX1, HMOX1, HNRNPAB, HOXA1, HOXA5,
HOXA7, HOXC6, HSBP1, HSD17B6, HSPE1, HTATIP2, ICMT, ID2, IDS, IFNG, IKZF1, IL2RB, INA, IRAK2, IRF2BP2, IRF2BPL, ITGA1, ITGA5, ITGAD, JCAD, JDP2, JMJD6, KCTD11, KCTD9, KIF5A,
KIR2DL3, KIR2DL4, KIR2DS1, KIR2DS2, KIR2DS4, KIR2DS5, KIR3DL2, KIR3DS1, KLF5, KLRB1, KLRC2, KPNA2, KRT18, KRT81, KRT9, LAG3, LAIR2, LAMB3, LCP2, LGALS1, LGALS12, LGALS9C, LMO4, LPAR4, LPIN2,
LRG1, LRRN3, LRRN4, LTAP1, LYN, LZTS1, MAGOHB, MAP1LC3A, MCTP2, MKKS, MLXIPL, MRFAP1, MRGBP, MRPL18, MRPL51, MRPL58, MRPS11, MRPS6, MSN, MX1, MXD1, MXRA7, MYL12A, MYL12B, MYLIP,
NAA20, NACC2, NCOA6, NCS1, NDUFAB1, NDUFV2, NFIL3, NGRN, NKX2-2, NLRP2B, NLRP7, NOD2, NQO1, NUDT19, NXT1, ODF2, ORAI3, ORMDL3, OSR2, P4HA2, PA2G4, PARK7, PCGF2, PCNA, PDE4B,
PDE4D, PDE7A, PDE7B, PELO, PHACTR2, PHF13, PHLDA1, PIP4K2A, PKMYT1, PLAAT3, PLAAT4, PLCG2, PLEKHO2, PLIN2, PLPP1, PNPO, POLR1B, PPME1, PRC1, PRKCQ, PRUNE1, PSMA7, PSMB1, PSMB2, PSME2,
PSMF1, PSPH, PTAFR, PTGER2, PTK7, PTMS, PTPN22, PTPN6, PTPRJ, PTPRN2, QNG1, RAB11FIP5, RAB5IF, RALB, RAN, RASSF3, RBM47, RGS9BP, RHOA, RHPN2, RND3, RNF135, RNF157, RNF24, RNF34,
RPL36AL, RPP25, RPS26, RRP36, S100A6, SACK1D, SAMM50, SCAMP5, SCMH1, SCO2, SEC16B, SELENOW, SEPHS2, SERP2, SERPINB6, SERPINF1, SH2D2A, SLAMF1, SLAMF7, SLC12A8, SLC25A38, SLC2A5, SLIRP, SMIM10, SMIM3,
SMKR1, SPIRE1, SRXN1, SSBP3, SSH1, STAT1, STC1, STIP1, STK17B, STYXL1, SUCNR1, SYTL3, TAF12, TBC1D2B, TBC1D9, TBCA, TBKBP1, TBX21, TCN2, TERF2IP, TEX30, TFCP2L1, TGM2, TGM5, TIMMDC1,
TMEM268, TMPRSS3, TNFAIP2, TNFRSF12A, TNFSF14, TOX2, TRERF1, TSHZ1, TSPAN13, TTC39A, TTC7B, TUBA4A, TXNRD1, TYMS, U2AF1, UACA, UBE2L3, UBE2L6, UPP1, UTP11, VAPA, VAT1, VAV2, VDAC1, WARS1,
WIPF1, WNT11, WWC2, XCL2, XRRA1, ZC3HAV1L, ZMYND8, ZNF133, ZNF217, ZNF618, ZNF831

Down-regulated or lower (269):
ABAT, ABCA4, ABLIM1, ACSS1, ADARB1, ADTRP, AFF2, AKT3, ALCAM, ALKBH8, AMOTL1, ANK2, ANKRD33B, ANKRD36, ANKRD36C, APLP2, AQP9, ARHGAP21, ARHGAP29, ARHGAP31, ARHGAP40, ARHGEF10, ARHGEF12, ARHGEF7, ARL17B,
ATM, ATP6V1C2, BCL2, BMF, BTG2, C14orf132, C2orf68, CAMSAP2, CAV1, CCDC69, CCL22, CD83, CDHR1, CDK6, CDKL5, CFLAR, CREBZF, CSTF2T, CYP51A1, DAB2IP, DENND11, DEPP1, DLC1, DMD, DOCK7,
DPYD, DRAXIN, DTX4, DUSP15, EEF1A1, EHD4, ELMO2, EMILIN2, ENPP2, EPB41L1, EPCAM, EPM2AIP1, ERV3-1, ETNK2, FAM227A, FANCL, FAT1, FBN1, FBXL13, FDFT1, FGD6, FLVCR2, FNBP1, FUT4, FYRD1,
GALNT12, GALNT18, GALNT6, GAS1, GAS7, GJA1, GLG1, GM2A, GOLM1, GP1BA, GPA33, GPC4, GPR183, GRIP2, GVQW3, GXYLT2, HEATR4, HERPUD1, HIF1AN, HMGCS1, HMSD, HNRNPF, HSD17B7, HTR2B, HTRA3,
IFNGR2, IGFBP2, IGSF9B, IL21R, ILDR2, IMMT, INPP4B, INSIG1, INTU, ISX, ISY1-RAB43, ITGB8, ITM2A, JAKMIP3, JPH4, KAT6B, KAZN, KBTBD11, KCNA6, KCNC4, KCNMA1, KCNMB1, KHNYN, KLF2, KLF3,
KLF7, LEF1, LGMN, LHX4, LMCD1, LTA, LTB4R2, LTBP1, LY75-CD302, MPV17L, MRE11, MSL3, MTMR4, MTMR9, MYO5B, N4BP2L2, NABP1, NBPF1, NBPF15, NBPF26, NBPF3, NCF2, NCKAP1L, NECTIN1, NFAT5,
NFKBIA, NFKBIZ, NHS, NIPAL2, NKTR, NOTCH2NLC, NOVA2, NPIPB13, NPTX1, NRCAM, NREP, NUP62CL, NXPH3, OGA, OGT, OR2T2, P2RX5, PALM2AKAP2, PARD3B, PBLD, PDPR, PEAK1, PEDS1, PHF7, PHLDB2,
PIGV, PIM2, PLEKHA6, PNMA2, POLG2, PRKD3, PRXL2A, PSEN2, PTCD3, PTPRG, PTPRK, PTPRS, RAB37, RAET1G, RALGPS1, RASSF2, RASSF4, REL, RGS8, RIMBP2, RIMKLB, RNF103-CHMP3, RPUSD4, RSRP1, RUBCNL,
SCD, SCPEP1, SDC1, SDC4, SEC31B, SERPINB8, SESN3, SH2B3, SH3BP5, SLAIN1, SLC26A9, SLC40A1, SLC41A1, SLC43A3, SLC4A8, SLC6A6, SLC9A7, SLIT3, SNX19, SORD, SORL1, SPDYE16, SPIB, SPTBN1, STAT5B,
STXBP5L, SUCLG1, SYNJ2, SYNPO, SYTL2, TMEM213, TMEM254, TMSB10, TMTC2, TNFAIP3, TNFRSF10B, TRIM5, TSPAN15, TTLL9, TXK, UBASH3B, ULBP1, ULBP2, ULBP3, USP49, VSIG1, WDR19, XRCC2, ZBTB16, ZBTB5,
ZC3H12D, ZDHHC23, ZMAT1, ZNF141, ZNF169, ZNF33B, ZNF347, ZNF397, ZNF445, ZNF525, ZNF528, ZNF550, ZNF587, ZNF594, ZNF780B, ZNF789, ZNF83, ZNF852, ZNF891

Gene set: GSE119345 2 V 4 BEXAROTENE HUMAN
Study: GSE119345
